Organism: Homo sapiens
Source: Harmonizome dataset Tahoe Therapeutics Tahoe 100M Perturbation Atlas
Set type: drug perturbation
Association: gene-drug perturbation associations by differential expression of gene following drug perturbation
Measurement: gene expression by RNA-seq

Increased expression (100):
IGFBP3, VIM, COL6A3, MYH9, HSP90B1, TGFBI, CXCL8, STC1, FN1, HSPA5, CALR, CDH13, CANX, EXT1, CD44, SOD2, LOXL2, NRXN3, ENO1, MT2A, ERRFI1, KYNU, MCL1, ITGA2, FNDC3B,
ZSWIM6, HLA-A, EGFR, SPTBN1, B2M, HDLBP, SERPINE1, VEGFA, TIMP3, F3, TNIP1, FLNA, WNT5A, MACF1, SIPA1L1, FTH1, CALU, HIVEP2, COL6A1, TFPI2, TTC3, P4HB, PLEC, LIMS1, MSN,
LDHA, GFPT1, ECE1, LAMC1, HSP90AA1, AGAP1, PLOD2, SERPINE2, PDLIM5, PABPC1, CEMIP, IL6, COL5A1, PHLDA1, PRELID2, RPL37A, CRIM1, NFE2L1, PDIA4, RAD51B, NAV1, ATP2B1, ITGA3, BNIP3L, ATXN1,
GOLGB1, ZBTB20, SEPTIN9, RPL19, ITGB1, PTGS2, EIF1, FNIP1, OGDH, ABL2, HSP90AB1, SLC39A14, ANKRD11, MYO10, PRKCA, PDIA6, MICAL2, ZMIZ1, PPP1R15A, EPAS1, LPP, SEMA5A, CALM1, AKAP12, RUNX1

Decreased expression (100):
- LOX (lysyl oxidase)
- SRPK2 (SRSF protein kinase 2)
- SPARC (secreted protein acidic and cysteine rich)
- TMSB10 (thymosin beta 10)
- CAV1 (caveolin 1)
- MT1X (metallothionein 1X)
- RBM39 (RNA binding motif protein 39)
- OGA (O-GlcNAcase)
- GAPDH (glyceraldehyde-3-phosphate dehydrogenase)
- ERO1A (endoplasmic reticulum oxidoreductase 1 alpha)
- RBM25 (RNA binding motif protein 25)
- SCAF11 (SR-related CTD associated factor 11)
- ZNF292 (zinc finger protein 292)
- MAPK8 (mitogen-activated protein kinase 8)
- RTN4 (reticulon 4)
- HP1BP3 (heterochromatin protein 1 binding protein 3)
- MATR3 (matrin 3)
- CAPZA1 (capping actin protein of muscle Z-line subunit alpha 1)
- KMT2E (lysine methyltransferase 2E (inactive))
- PXMP2 (peroxisomal membrane protein 2)
- PPP6R3 (protein phosphatase 6 regulatory subunit 3)
- MEF2A (myocyte enhancer factor 2A)
- UGCG (UDP-glucose ceramide glucosyltransferase)
- ELF2 (E74 like ETS transcription factor 2)
- H3-3B (H3.3 histone B)
- WTAP (WT1 associated protein)
- CUL3 (cullin 3)
- GARS1 (glycyl-tRNA synthetase 1)
- COL1A1 (collagen type I alpha 1 chain)
- ZHX3 (zinc fingers and homeoboxes 3)
- CFDP1 (chromatin remodeling protein CFDP1)
- CD2AP (CD2 associated protein)
- RASAL2 (RAS protein activator like 2)
- TFG (trafficking from ER to golgi regulator)
- ZEB2 (zinc finger E-box binding homeobox 2)
- ELL2 (elongation factor for RNA polymerase II 2)
- UBE2H (ubiquitin conjugating enzyme E2 H)
- EPS8 (EGFR pathway substrate 8, signaling adaptor)
- NKTR (natural killer cell triggering receptor)
- SERF2 (small EDRK-rich factor 2)
- FSCN1 (fascin actin-bundling protein 1)
- SUB1 (SUB1 regulator of transcription)
- ITPR2 (inositol 1,4,5-trisphosphate receptor type 2)
- GPCPD1 (glycerophosphocholine phosphodiesterase 1)
- SUCO (SUN domain containing ossification factor)
- CYP1B1 (cytochrome P450 family 1 subfamily B member 1)
- KDM3A (lysine demethylase 3A)
- FAF1 (Fas associated factor 1)
- CDK7 (cyclin dependent kinase 7)
- GRIK5 (glutamate ionotropic receptor kainate type subunit 5)
- BRWD3 (bromodomain and WD repeat domain containing 3)
- TRA2A (transformer 2 alpha homolog)
- FHIP1A (FHF complex subunit HOOK interacting protein 1A)
- SREK1 (splicing regulatory glutamic acid and lysine rich protein 1)
- WAC (WW domain containing adaptor with coiled-coil)
- FOXJ3 (forkhead box J3)
- MED15 (mediator complex subunit 15)
- TAGLN2 (transgelin 2)
- SCD (stearoyl-CoA desaturase)
- NKD1 (NKD inhibitor of Wnt signaling pathway 1)
- ANAPC5 (anaphase promoting complex subunit 5)
- RNF24 (ring finger protein 24)
- WRN (WRN RecQ like helicase)
- FOCAD (focadhesin)
- WDR36 (WD repeat domain 36)
- RPS6KC1 (ribosomal protein S6 kinase C1)
- WDPCP (WD repeat containing planar cell polarity effector)
- RPS6KA3 (ribosomal protein S6 kinase A3)
- ZMYM5 (zinc finger MYM-type containing 5)
- LRIG2 (leucine rich repeats and immunoglobulin like domains 2)
- ZNF592 (zinc finger protein 592)
- OSMR (oncostatin M receptor)
- DENND5B (DENN domain containing 5B)
- CNOT2 (CCR4-NOT transcription complex subunit 2)
- WDR45B (WD repeat domain 45B)
- AOPEP (aminopeptidase O (putative))
- LCORL (ligand dependent nuclear receptor corepressor like)
- WNT5B (Wnt family member 5B)
- COL1A2 (collagen type I alpha 2 chain)
- NUP54 (nucleoporin 54)
- BCLAF1 (BCL2 associated transcription factor 1)
- CPNE8 (copine 8)
- RIC1 (RIC1 partner of RAB6A GEF complex)
- SCFD2 (sec1 family domain containing 2)
- PALLD (palladin, cytoskeletal associated protein)
- WSB1 (WD repeat and SOCS box containing 1)
- ZC3HAV1 (zinc finger CCCH-type containing, antiviral 1)
- AVL9 (AVL9 cell migration associated)
- FAM222B (family with sequence similarity 222 member B)
- KLHDC10 (kelch domain containing 10)
- SLC23A1 (solute carrier family 23 member 1)
- PCCA (propionyl-CoA carboxylase subunit alpha)
- WBP11 (WW domain binding protein 11)
- DNMBP (dynamin binding protein)
- FUS (FUS DNA/RNA binding protein)
- PTBP2 (polypyrimidine tract binding protein 2)
- ALCAM (activated leukocyte cell adhesion molecule)
- DDX5 (DEAD-box helicase 5)
- TNPO1 (transportin 1)
- PPP2CA (protein phosphatase 2 catalytic subunit alpha)

Gene list: Dabrafenib_SW 1088
Dabrafenib perturbation in SW 1088 cell line (Tahoe Therapeutics)
